Repressive Prc1 Hf I53A GSE112400 1
Mus musculus, Enrichr library RNAseq Automatic GEO Signatures Mouse

Study: GSE112400
Set type: genes differentially expressed between conditions of a GEO RNA-seq study

Up-regulated or higher (250):
Fam174b, Kcp, Slc37a1, Adgrg6, Ptprj, Nfam1, Speg, Nkain1, Tnfsf8, Gm15801, Itpripl2, Hoxc10, Mmp15, Pde10a, Sh3bgrl3, Fcrl2, Sfrp2, Ildr2, Cdyl2, Arrb1, Dchs1, Cacna1c, Doc2b, Trp53i11, Tmem119,
Runx3, Dnm1, Kcnd3, Pakap, Slc6a17, Hexa, Man1c1, Nceh1, Niban1, Gm2a, Ppp1r9a, Dpysl5, Gpd2, Dcaf12l1, Cacna1d, Arid3b, Gm2974, Alx3, Tmem252, C1qb, Lpo, Igfbp2, Jph1, Hs6st2, Cgas,
Slc4a4, P3h4, Tmprss2, Mpeg1, Grin2d, Gpx7, Abat, Pitpnm3, Antxr2, Spi1, Clec4a1, B4galt5, Col18a1, Ephb2, Rasl10b, Tbx3, Lgi2, Meis2, Nes, Rgs1, Cd33, Thbs3, Oas2, Gm8783, Pip4k2a,
Abca9, Myrf, Sema5b, Begain, Rpp25, Scarf2, Eml5, Grk3, Fbn1, Pdlim4, Lmx1b, Dtx4, Grb10, Wipf1, Duoxa1, Prex1, Eeig2, Nr2f2, Tbc1d16, Tdrd1, Mrc1, Bend4, Gprin1, C1ql1, Cacna1g,
Cpne2, Col1a1, Cdkn1c, Gm3739, Kifc3, Gpr27, C3ar1, Adissp, Srpx, Dcstamp, Itm2a, Gm3373, Slc38a1, Fbln2, Zfhx4, B4galt6, H2-Ab1, Kdelr3, Clmp, Ptprc, Slc7a10, Agtr2, Ccdc149, Gprc5c, Thy1,
Celf4, H2-Aa, Aebp1, Ifi205, Dmtn, Myl9, Ina, Oas1a, Tubb2b, Zfp57, Trim2, Rasef, Elfn1, Igf2, Alox5, Coro2a, Pde5a, Cpxm2, Spsb1, Cd248, Col12a1, Cfh, Rab31, Ddah1, Arhgap44,
Igfbp3, Iqgap2, Unc13b, Bmp3, Cd74, C5ar1, Mfap4, Col3a1, Ddx43, Crlf1, Homer2, Med12l, Apbb1ip, Hpgd, Zfhx3, Syde1, Slc16a2, Fcgr2b, Wipf3, Psmb8, C77370, Mfge8, Flnc, Pcbp3, Pgm5,
Sdc3, Tgfb1i1, Epb41l1, Rtl3, Sfmbt2, Sned1, Cdh4, Osr1, C1qc, Vipr2, Csf1r, Dusp9, Mrc2, Creb3l1, Lrp3, Irx3os, Arnt2, Fam114a1, Abhd6, Lrrc7, H6pd, Gnao1, Slc16a11, Selenon, Krt7,
Gm266, Tyrobp, AI607873, Tpm2, Myh10, Kcna1, Ifit3, Spata13, Sgcd, Laptm5, Trank1, Pgbd5, Gm3667, Tnc, Celf2, Ctss, Nt5c1a, Nptxr, Gria3, Nrk, Six2, Tmem26, Cacna1h, Sim2, Mdk,
Ly6e, B4galnt1, Zdbf2, Slc35f2, Arsb, Cadm4, Lynx1, Septin8, Pitx1, Hs3st3b1, Col1a2, Sparc, Slc16a13, Clec5a, Dab2, Ly9, Adgrb1, Anxa3, Sez6l, Tmem37, Coro1a, Slc2a3, Ms4a4d, Ar, Ppp2r2c

Down-regulated or lower (250):
4930562C15Rik, A930009A15Rik, Abca12, Abhd12b, Abi3bp, Acsl1, Adamts17, Adamts19, Adamts20, Adamtsl1, Adgra3, Adgrl3, Adh1, Adh6b, Alcam, Aldh3a1, Alox12e, Ampd1, Ank, Aox4, Hap1, Apoe, Arg2, Arl15, Arl4a,
Arl5b, Armh4, Ascl4, Bnc1, Atf3, Atp13a4, BC016579, Bcl2, Bcl2l13, Bcl6, Bnc2, Ca13, Calhm5, Casp14, Casz1, Cbr4, Ccdc71l, Ccng2, Cers6, Cgnl1, Chst2, Clca3a2, Cnot6l, Col14a1, Col27a1,
Coq10b, Cpox, Cps1, Crb2, Csgalnact1, Ctsw, Cux1, Cwh43, Cxadr, Cxxc4, Cyp2g1, D16Ertd472e, Dixdc1, Dlx1, Dlx2, Dmd, Dusp6, Dusp8, Dync2h1, Egr2, Egr3, Epgn, Epha4, Ephb1, Ephb6,
Erbb4, Etv4, Etv5, Eya2, Fam117b, Fam13a, Farp1, Fbxo30, Fgf2, Fgf20, Flrt2, Flrt3, Foxe1, Frem1, Frem2, Fst, Fzd1, Fzd5, Fzd7, Gadl1, Gclc, Gja10, Glcci1, Gm15481, Gm17743,
Gm17909, Gm18829, Gm28661, Gm38393, Gm5113, Gm5884, Gm973, Gpc4, Gpr15lg, Gzmm, Hcar2, Hdac4, Hes7, Hmgcs2, Hoxc13, Hspa12a, Hspa1a, Id4, Ifi202b, Il20rb, Inpp4b, Insm1, Irs2, Irx2, Jun,
Klf11, Lag3, Lap3, Lbh, Lgr4, Lgr5, Lgr6, Lhx2, Lipm, Lrig1, Lrig3, Lrp12, Lrp6, Lrrc4, Lrrc75b, Map2k6, Map3k8, Mertk, Mical2, Morn4, Moxd1, Mpdz, Mpp7, Msantd1, Mtmr7,
Naaladl2, Nap1l1, Nav2, Ncam1, Nfib, Nhsl1, Nlrp10, Nr1d2, Nrp2, Nup210, Id3, Pappa, Pdzd2, Pdzrn3, Peli1, Peli2, Phlda1, Phtf2, Pik3c2g, Pip5kl1, Plau, Plet1, Prdm1, Prickle2, Prph,
Prss35, Ptch2, Pthlh, Ptn, Ptpn13, Rab33b, Rasa1, Rbpjl, Rel, Resf1, Ret, Retreg1, Ring1, Rnd3, Rnf19a, Robo1, Rsph4a, Runx1, Runx2, Scube1, Sema3b, Sema3e, Sema6a, Serpina9, Sertad4,
Setd7, Sh3rf1, Sh3rf3, Shh, Shisa2, Skil, Skint6, Slc16a7, Slc38a2, Slc39a8, Slc7a2, Slc7a8, Slco1a7, Smad9, Snrpn, Sostdc1, Sox13, Sox21, Sox5, Sox9, Sp4, Spred1, Srgap1, Ssbp2, Stc2,
Steap4, Synpo2, Tab3, Tafa1, Tango6, Tenm2, Tgfb2, Tgfb3, Tgif1, Tgm5, Thap2, Thoc6, Tktl1, Tll1, Tmprss4, U2af2, Ubald1, Usp54, Utp14b, Vdr, Vsnl1, Ythdc1, Zfp266, Zfp36l1, Zfp532
